Perturbed factor: Runx1 (DataSet_11_117)
Species: Mus musculus
Database: KnockTF
Method: differential expression after knockdown or knockout of a transcription factor or cofactor; direction is not given

Most changed genes, in the source's order (200):
4930447A16Rik, Spam1, Slco6b1, Serpinb2, Stfa3, Ces1g, 4930506C21Rik, Uts2, 4930471G03Rik, Hba-x, 1700063D05Rik, Chrnd, Glra4, Upk3bl, Tsnaxip1, Or52e15, Slc22a27, Tnfsf11, Fam47c, Slfnlnc, Spib, Rps6kl1, Mep1b, Ccdc33, Mptx1,
Nkg7, 4930565N06Rik, Oxct2a, Pcdhb18, Sstr1, Cd200r4, Ptpn5, Chst4, Krt77, Prg3, Cyp2d26, Gipr, Unc5d, 4930406D18Rik, Msln, Upk3a, Csn2, Padi4, Tnnc1, AU022793, Pcp4, Kcne2, Nmnat2, Obscn, Gzme,
Dct, Pmp2, Pianp, A730056A06Rik, Zfp819, Pgk2, Prl4a1, Igf2, Rasd1, Gm13752, Nxph4, Rtp3, Hamp, Psca, Magea6, Rfpl4b, F13b, C030023E24Rik, Prl7a2, Gm16551, Tmem71, Treh, S100a9, Enthd1, 3110009F21Rik,
Lalba, 4921513I03Rik, Svs3a, Cd19, Krtap19-1, Htr5b, Vmn2r-ps54, AI506816, Prb1b, Ankrd1, Ppef2, Chst8, Dock2, Avpr1b, Tnfsf8, Calb2, Lyl1, Chac1, Lpo, Fcna, Gm6225, Hcst, Dmbx1, Umodl1, Ces2a,
Otos, Greb1, Cr2, Ifna9, Esm1, Kif26a, Tff3, Cyp2c65, P2ry14, Glrp1, Ctsr, Ugt2b1, Ear3, Slc14a1, Tmprss11f, Il5ra, Hgfac, Pabpc6, 4930480K15Rik, Nkain1, 4930467D21Rik, Mgst2, Nalcn, Cd3e, Cga,
4930402K13Rik, Sack1e, Klk5, BC051019, Kera, Dsg1b, Ramp3, Cmbl, Cyp2c39, Ccl20, Orm1, Csn1s1, Ppp2r2c, 4930473O22Rik, Tnmd, 4931431B13Rik, Ccr4, Ppp1r3c, Tal2, Krtdap, Cst6, Omt2a, Gng3, Ccl3, Krt4,
4930402F11Rik, Or55b4, Hc, Klk6, Serpinb7, Nmur2, Epha10, Tbx19, Il1f10, Lmo3, F5, Cd200r3, 2300002M23Rik, Ins1, Ctsll3, Gm5544, Trpv1, Mcpt2, 4933401H06Rik, Gcg, Zfp593os, Prss45, Krt6b, Slc30a8, Lrrk2,
Sbspon, Lgals6, Oxtr, Foxl2os, Kcnf1, Pnpla5, Tmprss11a, Pgc, 4930503E14Rik, Klk1b5, Trabd2b, Dydc2, C730036E19Rik, Nrp1, Or52z1, Mrgprb1, Rgs6, Pnma3, Unc79, Ferd3l, Rgma, Klra17, Ifng, 1700006F04Rik, Khdc1a
